Gene list: CPC006 PC3 24H-BRD-K86574132-48.0
Species: Homo sapiens
Database: Enrichr library LINCS L1000 Chem Pert
Set type: genes differentially expressed after treatment with a drug or compound
Resource: https://clue.io/

Up-regulated or higher (173):
DNAH9, SLC27A3, HIGD1B, RGS9, TRIM13, EMX1, CASP1, H3C3, AKR1C2, EMC7, ANP32A, HSD17B11, IL4R, ZNF148, SMC1A, FUT1, APEH, AURKB, CCL25, GTSE1, CYP2W1, PSPH, MAIP1, DEFB1, CAV2,
MPIG6B, ELP3, AKT1, ACAP1, ACAN, NEUROG3, TP53, GRID2, PHKB, DCAF10, CPD, CCND1, CDH3, CHAC1, HEMK1, BET1, PRKAG2, FBXL12, DNMT3L, ATP1A1, ALDH3A2, TAX1BP1, CCL17, C11ORF48, PRPH,
CBLL1, PPARG, KAT7, CHMP4A, DICER1, ADCYAP1, LOXL1, NR3C1, WASHC3, GYS1, NPC1, CENPI, NOP14-AS1, DPM2, CCL18, ATF1, ETV2, BCL10, ABR, HCRT, CFH, HECW1, ACTG1, EDA, GRSF1,
MAGEB2, DNM1L, MNAT1, ADAM11, COL8A2, COX16, GAA, DRD2, DAPK1, TCP11L1, CNTN1, TRAPPC3, JUN, TNFAIP8, CA14, PTPRC, SNCA, TRAP1, EOLA1, ELAVL1, PRY, CCT6A, VWA7, ZWINT, CAPN10,
LAP3, H2BC8, UBQLN2, JAK1, TAF6, ALDH1L1, CYP2R1, DTL, EPOR, AKR1B1, KHDRBS3, FOXRED2, C2CD2L, KIF5C, KIF2C, KCNJ1, CHRNA9, C10orf95, CEP76, RASGRP2, CLN3, ATP6V0A2, AZGP1P1, CROCC, APOE,
POLD4, COMMD4, CDKN2D, CRYGB, SLC19A4P, BCL2L14, NFIL3, ALDH3A1, CRCP, BNC2, ARHGAP28, STX1A, DBH, ASRGL1, CTF1, TM2D3, UNC93B1, ERLIN1, EDEM3, NOSIP, CPA4, GREM2, ADCY2, ANXA2P1, CDHR1,
UBE2C, CCHCR1, DCTD, ADH5, HRC, H4C1, GRM4, CEBPD, IFI44L, PTK2B, PCDH7, EZH1, PKP3, CAV3, ARHGAP12, C2CD5, JPT2, PROS1, BCR, RBM15B, PMM2, CCDC86, AP1S1

Down-regulated or lower (194):
PSG6, RETREG1, DDX3X, STAT5B, FERMT2, ITGB5, CASK, CHST3, FOLH1, LYRM1, BCL2L1, TRAPPC6A, ALOX12, LDAH, ASGR2, PCM1, CREBBP, TOMM34, SPAG7, GTF2H4, ANXA5, GPX7, NRCAM, PIK3C3, PTK2,
ARL1, GPR161, RAB31, APAF1, GDF2, TIMM17B, HADHA, ANXA2, WASF3, APPBP2, CTSE, ANXA3, DDX27, ASNS, GOLPH3, KIF14, FXYD3, ARL6IP4, CR2, CCL8, H2AC6, ALG6, CLTCL1, HMGCS1, MBTPS1,
HLA-DMA, ATP6V0A2, ACTB, ST6GALNAC2, LSR, CNOT2, AURKA, ATP5MJ, CDK2, ACTR5, CYP2A7, FLJ11292, ADGRB3, GPATCH3, BZW1, DEGS1, ANKRD12, GML, LPGAT1, DUSP3, KIFBP, ALOX12B, PHGDH, CD320, DDOST,
CACNG1, CD84, GABRG2, PTPRC, PAFAH1B3, ATP8B4, EPS8L2, IKBKE, DNAJC9, H2BC9, ADGRA2, DFFB, NUS1P3, NPY, PAFAH1B1, H2AC8, ASGR1, CALR, GAP43, TRIM2, SACK1E, CD47, CMA1, EIF5A, SNX27,
COX5B, DYNC1H1, LRRC41, RECK, FLAD1, USP7, CETP, ATG4B, ATRX, TGFBR2, EPB41L2, ACTA1, COPB2, CNOT4, CYP1A1, CEP85, CNTNAP1, CAPN3, CDC16, CLDN11, ALAD, CDHR5, GTF2E2, AIF1, C19orf53,
CD48, LINC01565, EIF4G1, CACNG2, CDKL5, EPHA4, MAPKAPK2, MACF1, CALD1, LAGE3, GK, ADAM5, BCAR3, EEF1G, EIF4E2, FRAT2, FOXJ3, AGGF1, CD164, VAT1, COX6A1, APC2, ANKLE2, CES3, NR4A2,
EGFR, GABPB1, GRN, DCAKD, EED, NENF, COL5A1, APC, EGFL6, CYP2C9, GFI1B, ZC2HC1C, CDC42EP3, NTRK2, AMD1, PSME2, PEX11A, FGFR3, AMH, GMIP, APP, CRYBB1, COL4A6, GUCY1A2, ZDHHC6,
OXCT1, AGK, ANKHD1, CHRNA4, BABAM2, DTNB, BMP1, DBN1, DLX4, CADM4, BCL6, DRAM1, ADGRE3, C7, H2AC4, CCNK, SMIM2, DNAJC1, JMJD6
